# Increased drug resistance in SK-N-DZ, Erastin 1.0 µM

Organism: Homo sapiens
Source: BioGRID ORCS
Library: Human CRISPR Activation Pooled Library (Calabrese) (CRISPRa, activation, dCas9-VP64 & p65-HSF1 (CRISPR SAM))
Format: Pool, positive selection
Genes scored: 18883
Analysis: MaGeCK
Hit criterion: Score.2 (FDR) < 0.05
Study: Alborzinia H (2023), PMID 37435859

A genome-wide CRISPR-activation (CRISPRa) screen was performed to identify novel regulators of ferroptosis. This  CRISPRa_Erastin screen involved positive selection for viability after exposing the cells to  the ferroptosis inducing agent Erastin.

Hits (1016):
LRP8 ITGB3 GCH1 ITGB5 AIFM2 SELENBP1 SLC7A11 ARHGAP20 ARHGEF26 ARHGAP45 SIM2 C19orf38 SDC4 PDK3 SLC5A5 FRMD4B ZNF93 ARL4D NUP160 NQO1 FOXF1 SDC2 FOXF2 MBOAT2 DOCK5
IRS4 GLI4 STAU1 C22orf42 RELL1 AGPAT2 DDHD2 C9 BCHE TSPY4 ASPA TMEM132E-DT ZC3H8 SPATA31A5 TAF8 SPOPL PSMB2 USP6 SMIM3 TBC1D3E ATXN1 SUDS3 SAMD7 SLC1A3 NAE1
KRT24 COA1 ADRA1D S100A1 EFHD1 DPY19L4 CITED2 CACNA1D C14orf39 GRK3 JMJD1C OR7G1 MAGI3 OR51D1 N4BP2L2 CORO1B CNTNAP5 USP21 STON1 TRABD2B PER1 MRPL13 GMIP FOXN3 AXIN2
ZMYM1 DAD1 IFT81 SLC25A48 H2BC17 ABCC3 NR5A1 SMPDL3A ZBTB18 TTC34 NDUFAF8 DAB2 NFE2L1 CCND2 RND3 OR2W5 CD99L2 MAT1A CHMP4A STX18 TSSK4 TNFRSF10D COX7A1 GRIA3 NOS1
ZNF546 LIX1 MCUR1 KRT77 STT3A CCL26 UBE2L6 RELCH SOX9 KLHL29 PTGR1 ITGA9 PDE6H ARMC6 GNA12 DUSP26 VAPA ZFAND5 HSF4 TTC5 KIAA1614 SIRT3 PDSS2 MDH1 PBRM1
CFAP68 GLIPR1L2 PPP2R5E FASTKD3 CRIM1 MRAS OSBPL10 NT5E CRTC3 SERPINB9 TIMM17B SRPX TRIM62 ARHGEF6 ELOVL2 NOP10 COL2A1 HTN3 GPSM1 RNF19B CPNE5 FERD3L SNED1 MATR3 PEAR1
TLN1 PCDHA2 FAM157A OR2M3 LOXL4 VDAC1 OR2C1 DEFB105B HGF CHRDL1 DLL4 HMGCS2 R3HDM1 SS18L2 PDCD6 FOSB F2RL2 SF3B2 GPR173 PCED1B HMBOX1 DPYS NTMT2 MSX1 GIGYF2
SMAD9 OPN1LW GAS2L2 TSPAN18 RHBDL2 EHMT1 CDHR4 SRSF9 HAS1 C1QB AADACL4 ACTL6A IGSF1 ZMYM3 TREML1 TARM1 PRDM8 KCTD21 TIMM50 ZNF582 KCNJ16 STUB1 SLC1A2 NTRK3 SLC22A25
PM20D2 GPR17 PCDH8 FBH1 FOXO3 PLXNA4 ZNF480 MED8 TAS2R31 ALG10B MSI1 ATP6V0E1 PHTF1 POLR2E SLC12A6 AKR1B1 SRPRB PCDHGB4 ELOF1 SAP130 FCHSD2 LUZP2 BTG3 MNX1 BTF3
NPY POLK DLST IFT25 AP3D1 GPR4 SLC17A1 JAKMIP3 SRRT NUAK1 ANKRD33 GLRA2 CAPSL ZNF511-PRAP1 HBP1 FERMT3 EXOC3L4 SEMA6D BCL2L12 CHRM4 TFE3 NECAB1 MRM2 SNAP29 PAICS
OTOS TTC16 DOCK8 KIF1A PRDM9 CYTH3 MAP3K19 SPC24 ENO1 DCAF4L1 ST13 OR3A3 CD70 LIPC SUFU ATAD1 PNRC1 DENND5A CYLD RPL36AL CCT8 PTP4A1 KRT84 ILDR1 APOBR
CD8A SRCAP-AS1 ARSI HHIP KRT28 GOLGA2 SLC26A6 MS4A1 LLPH FOLR2 FAM177A1 MEGF8 ELAVL2 RAB31 HEXIM1 USP2 GREM1 MINK1 FBXO8 SYPL1 LILRA1 ZNF320 SULT1A4 SMYD5 COPE
KRTAP20-1 DHDH NLGN4Y GRAMD1C BHMT STK26 HMCN1 MGAT5B TMEM204 HSPB9 BCL6B IVD NFE4 PUSL1 MAPKAPK5 ZBTB6 UBA1 CTDSPL VPS51 RASSF3 FCRLB UBA5 PRKCZ SLC39A3 CHML
ANAPC11 ARK2N ANKRD20A3P ITGA2B GDPD4 AKAIN1 CELF2 HSD17B2 TNN CABP4 NRG3 DPP9-AS1 AURKB RBM45 DNAJB2 FLAD1 OSBPL1A RRP9 OR2T27 NSF JUP YEATS2 TMEM101 SNTN DACT2
DRAP1 ADAMTSL4 IFT52 PITHD1 DOP1B CIBAR2 PCOLCE THY1 PTP4A2 CPXM2 NFKBIL1 SLC25A39 VIT FAM89A UBAP2L STX2 UST SYTL3 HDGFL3 SLC23A2 ZBTB41 DNAJB8 ADAMTS1 C4BPB RIN2
MUC3B KIFAP3 SCGB1D2 NLRP12 GPR151 LKAAEAR1 ANKRD50 CAPN7 FOXA1 AMPD2 FAM89B RORC NUDT3 ZNF14 IMP4 WDR5B MUCL3 DEFB121 LNX2 PLOD2 CNGA4 MCU UBE2G2 DEFB1 SLC35A2
VIPR1 ACVRL1 HIGD1B TCEAL2 LEPROTL1 SRA1 ZNF805 PREX2 CRLF3 B3GALNT2 STX8 TMEM225B P2RY14 CALCR POP4 SGSM3 ARHGDIB ENTPD8 FAM47A SIGLEC10-AS1 ZNF534 LEP SYTL5 FAN1 TGFBR2
ARPIN-AP3S2 S1PR1 ATP2A2 CEP57 ANKRD35 DLEU7 LINC02694 LINGO1 C2orf68 GSTZ1 RNF19A SLC7A1 RTN3 CRIPTO CETP EEF2K BDP1 DOCK3 RPL7L1 TPD52L1 LTC4S YBEY CHSY3 KIF19 SLCO2B1
CELA3B RAET1E ATF5 FEZ2 AAR2 CNOT2 GLRX2 FGF21 MOK TOGARAM1 CFAP99 GPR32 FDCSP ARL17A H3C10 CASC3 NUDT16L1 UGT3A2 CENPO LY6E EPHA7 HS3ST1 NTNG1 MTRF1 PTK2
ARHGEF38 MAP10 AK2 PFKM TMEM61 PKN2 GPR75-ASB3 FAM25A ZNF581 KLRF1 KRT18 CERS3 CHST6 ZDHHC4 B3GLCT CHTOP GDF9 SP3 OR10H5 RCE1 H1-3 CCAR2 SYVN1 NEO1 CDAN1
IQUB HACD2 HPCA KRTAP9-7 DGCR6 SAPCD2 MATK RARG ATP11B TMEM216 ST6GALNAC2 GPC3 GPR62 PAQR4 ALG3 REEP3 SYNPR SEC14L6 BMPR2 MYO6 TEKT3 LAMA4 GABRG1 SPCS3 ARHGAP29
TMEM87B CCDC169-SOHLH2 VSNL1 CABP2 PPARG COQ6 WFDC10B SMTN HINT3 LDAF1 SNTA1 MAPK8IP1 LRRC20 RRP7A EGFLAM CEACAM19 DGCR8 ZNF182 RSL24D1 MLNR CDV3 PLCD1 MED17 FPR3 BTF3L4
LY6K SLMAP CACNG4 GGA3 RGL1 PTPN11 OR2A12 ATP8B2 POGLUT1 ZSWIM2 TMPRSS9 KLK1 SUCO NPEPL1 ADCK5 ICAM5 RGPD3 SYNRG SLC28A2 USP17L8 PPP1R18 POFUT1 PIP4K2A ARL6IP1 MAPDA
SETX CACNG2 TRIL ZNF362 LSM3 KIF13A KCNH4 ENOX1 BCAT1 RCL1 RSBN1 ZBTB1 L1TD1 CCDC24 PGCKA1 H2AX WDFY4 FSTL1 RNF215 GLIPR2 SLC35H1 RANGAP1 HELZ BTBD1 ITLN1
NAA20 ZNF597 IFIT3 NME2 RPGR OTOF ATP6V1E2 MOV10 NEU1 NEURL1 PLA2G2D C2CD4A ENG CDK4 NKX1-2 ANHX RBM48 GEMIN2 RPS19 WNK2 TRAPPC9 GLS MTMR6 IQCH BCL2L2-PABPN1
MC5R RASSF4 TRUB1 RFFL TAF9 CNOT12 FNDC3B UBTD2 DUSP11 PRELP LDLRAP1 MED23 TP53TG3F LINC02897 LINC02908 PRSS27 LINC03043 CHST7 H2AZ1 MUS81 CCNG2 PPP1R11 ZNF740 ATP6AP1 FBXO22
ATG2A PWWP3A LYG1 A1BG COL4A2-AS2 C20orf173 ZC3H13 ERCC1 FGF10 ACTMAP SMIM22 MYL7 NFE2 C1orf226 MS4A5 GPR31 SLC13A1 HSD17B8 SYNJ2 HHATL KCNK12 RGS7BP SMAD4 NUP133 VN1R4
CPXCR1 MARCHF4 AMOTL1 COL21A1 SERF1B LGALS12 TRIM25 DNAJC24 CBFB OR10H4 PARP10 MRPS22 CD244 ZNF783 DNAJA2 DHX35 TTC29 SOWAHB SPDYE2B ZNF737 PELI3 SOX10 FBXO30 PPHLN1 NNAT
AGMO ACP4 ARAP1 VPS53 RSL1D1 BROX SGPP2 TCN2 EVX1 TEAD2 POMP TLE2 SLC25A34 ZBED8L TWF2 DNAL4 PIAS4 KRT3 PPM1L VCF2 LTB4R2 LDLR CNEP1R1 PLGRKT SASH3
PROC CCDC106 ASB11 ZNF521 RNF34 TMEM255A NKG7 HIC2 RFNG CADPS CABLES2 RREB1 OBI1 SH3GLB1 FAM241B SHISA4 ZBTB2 LCE2B OR10H2 GPR156 USF2 BHLHE23 UBXN10 GCAT SLC52A1
ACAD11 RAB11B NIPA2 IL32 UGT8 VSX2 FOXE3 UTS2 BLOC1S5 SYNGAP1 CCNF PITX2 POU2AF3 PURB G3BP2 CXXC5 FAM168B RAD21 LEKR1 ADCY5 SELENOV CEP162 DDX54 SERPINB6 OR52B6
FAM157B LZTS2 PECAM1 SPMAP2L SSBP3 NDE1 FLACC1 ZNF335 CCDC140 IFIT2 CNFN PTGES2 VPS18 HIPK1 INCA1 LRRC27 LAP3 KCNA4 ANKLE2 TOR3A ZNF516-DT TMEM88 SPAG11A EHBP1L1 YWHAH-AS1
SCRT2 RAMP2 FAF1 PLCZ1 MRPS27 WASF3 ZBTB9 MPHOSPH6 LIPE NDST4 WFDC3 PPP1R35 RIOX1 LRRC47 RPH3AL CYP7B1 HEXIM2 CNTN3 ARHGAP31 OLFML2B WIPI1 FRMD3 CDK5RAP1 ZNF22 SLC15A3
ZSCAN2 MMP21 ATXN8 SLC16A13 PACSIN1 RBP3 CFAP44 EXOC1 CIMAP1D H1-8 LAMP1 PPP1R27 FOS AGAP11 SNX31 PI4KB KRTAP20-3 LARP7 MBD3 TTPAL MGST2 C4orf33 ZDBF2 SLN MUC13
CROCC2 FOSL2 TBC1D14 PANX2 PTPRN2 HPRT1 RFPL1 SHE CDH23 TGIF2 CAVIN3 CRK UBB RECQL5 TMEM184A SPOCK1 HBA2 IL17C ASTN1 RRP15 DKC1 CRYBA2 ATP5F1C STBD1 SLC26A2
NXN TMEFF1 IPO5 BCL11A FSD1L PITX1 TMEM164 RNF39 MIS18A TENT5B KRTAP2-2 TAS2R42 OR9K2 SDHAF2 SI RMP24 ANXA7 SIK2 GANC PPDPFL RAD52 BTNL3 TET1 NF1 HS3ST3B1
MAP3K20 UBE4A PADI2 OR5A1 DERL3 RIGI JPH4 AUH POLR3D ZC2HC1B R3HDM2 CCDC154 LENG8 TTC27 GDNF SRSF3 IL18 SLC2A11 CSPG5 EIF2S2 FAM181B IPO4 ZBED3 PPAT RDH14
SORL1 CLCN2 PTPN6 ADAMTS9 MED6 ARMC8 GINS2 IRX6 VSIG10L LSM2 ANKRD13B CNTLN RGS9 CCL27 HIPK2 COMMD8 LRRIQ3 SUN5 NIPSNAP3B SLC35F5 CLBA1 HELLS LRR1 IER3 C14orf93
LOC105377134 TASOR2 CHP1 WNT3A IGFBP5 LRIT1 PPIAL4C ERGIC1 PDS5B TRAF4 RNF113B SIX5 ANKRD62 XRCC1 SCFD2 RLN3 SLC37A4 GOLGA4 SIK3 DGUOK CHST9 GPS2 CACUL1 ANKDD1B AZI2
GPT2 ARID5B SPATA6 BAG2 GALR1 PEPD C3 GPT GOLPH3L TPGS1 DPYSL2 USP17L18 PCDH9 TCFL5 OCRL AGPAT1 WDR47 MYO3A ATAD2B LBP C12orf71 SSH3 LYSMD1 SCT KRTAP19-2
ACTR8 ANKRD49 OR1S2 RGL2 XPA VSTM4 LGALS3BP B3GAT3 SLPI MATN3 MPHOSPH10 SERPINC1 CCDC88A SLC35G1 CORO2B RNPEP

Cells: SK-N-DZ (Neuroblastoma Cell Line)
Setup: Drug Exposure, 14 Days, Erastin 1.0 µM
Phenotype: response to chemicals
